BRD-K24321898
Homo sapiens, Harmonizome dataset LINCS L1000 CMAP Chemical Perturbation Consensus Signatures

Set type: small molecule perturbation
Association: gene-small molecule associations by differential expression of gene following small molecule perturbation
Measurement: gene expression by L1000 assay

Increased expression (27):
- SUV39H1 (SUV39H1 histone lysine methyltransferase)
- GREM1 (gremlin 1, DAN family BMP antagonist)
- GALNT8 (polypeptide N-acetylgalactosaminyltransferase 8)
- POLR2D (RNA polymerase II subunit D)
- ZNF174 (zinc finger protein 174)
- RGS11 (regulator of G protein signaling 11)
- ITGA7 (integrin subunit alpha 7)
- ESPL1 (extra spindle pole bodies like 1, separase)
- EFNA4 (ephrin A4)
- ZNF35 (zinc finger protein 35)
- DEFA5 (defensin alpha 5)
- P2RY4 (pyrimidinergic receptor P2Y4)
- INTS7 (integrator complex subunit 7)
- H2AP (H2A.P histone)
- AZF1
- VPS33B (VPS33B late endosome and lysosome associated)
- AGO4 (argonaute RISC component 4)
- ZNF492 (zinc finger protein 492)
- DIXDC1 (DIX domain containing 1)
- H2AC25 (H2A clustered histone 25)
- HTR4 (5-hydroxytryptamine receptor 4)
- ERCC3 (ERCC excision repair 3, TFIIH core complex helicase subunit)
- LTB4R (leukotriene B4 receptor)
- IPO13 (importin 13)
- TMEM177 (transmembrane protein 177)
- CATSPERG (catsper channel auxiliary subunit gamma)
- NEK3 (NIMA related kinase 3)

Decreased expression (24):
- SRC (SRC proto-oncogene, non-receptor tyrosine kinase)
- SIK1 (salt inducible kinase 1)
- ATP7A (ATPase copper transporting alpha)
- NOX5 (NADPH oxidase 5)
- THBD (thrombomodulin)
- TBX2 (T-box transcription factor 2)
- KIF3C (kinesin family member 3C)
- TAF10 (TATA-box binding protein associated factor 10)
- PIK3CA (phosphatidylinositol-4,5-bisphosphate 3-kinase catalytic subunit alpha)
- CSF1 (colony stimulating factor 1)
- CTNS (cystinosin, lysosomal cystine transporter)
- GMEB2 (glucocorticoid modulatory element binding protein 2)
- IKZF4 (IKAROS family zinc finger 4)
- RIC8A (RIC8 guanine nucleotide exchange factor A)
- PRSS53 (serine protease 53)
- HOXB3 (homeobox B3)
- ALPL (alkaline phosphatase, biomineralization associated)
- PFN1 (profilin 1)
- FLT4 (fms related receptor tyrosine kinase 4)
- YIF1A (Yip1 interacting factor homolog A, membrane trafficking protein)
- TBX19 (T-box transcription factor 19)
- DLGAP4 (DLG associated protein 4)
- NR0B2 (nuclear receptor subfamily 0 group B member 2)
- ARFIP2 (ARF interacting protein 2)
